Organism: Homo sapiens
Source: Enrichr library LINCS L1000 Chem Pert
Set type: genes differentially expressed after treatment with a drug or compound
Resource: https://clue.io/

Up-regulated or higher (79):
HFE, KXD1, CLASP2, DNAJC9, CD84, BCLAF1, ATG4B, FRS2, DOCK6, EIF5A, COL11A2, SEC61A2, TBC1D9B, OSGIN1, ERC1, HSP90B1, ASRGL1, GYS1, C3, ASH1L, EDA, ZP2, SMC1A, HERC6, RFC2,
BSPRY, ZNF586, CACNA1D, BMP2K, MELK, ELP4, DICER1, TOR1A, NREP, ANKRD36BP2, DNAL4, RBM15B, EML4, CIB2, CEACAM7, RETREG2, EML3, BCAT1, SNX13, IGHM, CENPC, SNCA, GTPBP1, ARF6, PTK2B,
CTF1, RRP8, HAGH, CALM1, APOBEC3G, CLEC7A, MAP3K7, FN1, CORIN, CEP83, SYNGR3, MNAT1, UBE3B, BBLN, HSPH1, HADHA, AMZ2, ARHGAP33, ATP2A3, RITA1, CA2, RHO, POLG2, PHGDH, FABP5,
ASGR2, CDC42, DTL, RAB27A

Down-regulated or lower (51):
ACAA2, ADA, AKAP13, ALOX5AP, ASPH, ATP2B1, BAD, BNIP3, CALU, CAPN10, CAPNS1, CCNA1, CENPS, COPZ1, CPSF7, DDR2, DNAJB2, DNASE2, DPT, DYNC1LI2, ETF1, EYA2, GJD2, GNAI3, H2BC8,
HAX1, HBS1L, HMOX1, IARS2, KRT19P2, L1CAM, LHFPL6, LOC100508797, LPCAT4, LSR, NEU2, NOX4, NPAS1, NPR2, NR2E3, PDE4DIP, PHC1, PPFIBP2, PPIA, RREB1, SNX7, SRCAP, TANC2, TMT1A, TOR1AIP1,
UBOX5

Gene set: CPC014 NEU 24H-t5212475-10.0
